Profiling Normal Dnmt3L-Overexpressing Neurons GSE157080 1
Homo sapiens, Enrichr library RNAseq Automatic GEO Signatures Human

Study: GSE157080
Set type: genes differentially expressed between conditions of a GEO RNA-seq study

Up-regulated or higher (250):
ABCA1, ABHD18, AC008522.1, AC110615.1, AC138969.4, ACSM2A, ACVR2B, ADARB2, AFDN, AFF4, AGO4, ALG10B, AMH, AMOTL1, ANGPT1, ANKRD20A1, ANKRD20A7P, ANKRD6, APBA1, ARHGAP32, ATAD2B, ATF7IP, ATG16L2, ATG2B, ATM,
ATP2B4, ATXN1, B3GALNT2, BCL11B, BEND4, BLTP1, BMPR2, BMS1P1, BMS1P22, BSN, BTBD7, C1QTNF3-AMACR, CATSPERG, CBFA2T2, CBL, CCDC57, CCDC88A, CD38, CECR2, CELSR3, CEP85L, CH17-258A22.4, CHAD, CHD6, CICP14,
CLASP2, CNKSR2, COL1A2, CPEB4, CPT1B, CREB5, CSMD3, CSRNP3, CTB-133G6.1, CTC-260F20.3, CTC-281F24.5, CYP4F24P, DCC, DCHS2, DCLK1, DCN, DCX, DENND5B, DICER1, DNAAF9, DRICH1, DRP2, DST, DUSP8, EDEM1,
EDEM3, EHBP1L1, EPG5, EVI5, FAM229A, FNIP1, FOXK1, FOXN2, FREM2, FRMD4B, FRMD5, FUT9, GAN, GIGYF1, GMIP, GNB3, GOLGA6L5P, GOLGA8B, GPR173, GTF2H2B, GTF2IP13, GTF2IP20, GUCY1A2, GULP1, HECTD4,
HIF3A, HIPK2, HIPK3, HLA-DQA1, HOOK3, IDUA, IGF1R, IKZF5, INSR, IYD, JMJD7-PLA2G4B, KAT6B, KCNN3, KDM7A, KIAA1671, KIF21B, KIF26B, KIF5A, KMT2A, LAMA5, LCOR, LONRF2, LPO, LRP6, MAMDC4,
MAN2A1, MAP9, MATCAP1, MBD6, MED13, MED13L, MGAT4C, MMP16, MORC3, MPIG6B, MROH1, MSI2, MTCL2, MTMR9, MYT1, NAPEPLD, NEDD4L, NFIB, NHLRC2, NPIPA1, NRBP2, NRXN3, NUBPL, ODF2L, OGT,
ONECUT2, OR2C3, PAG1, PAN3, PCDHA10, PCDHGB2, PCMTD1, PDE3A, PITPNM3, PKD1, PLEKHG5, PLEKHM1P1, PLPPR4, PLXNA3, PLXNA4, POU2F1, PPARA, PPFIA4, PPIP5K2, PPP1R12B, PRKAA1, PRKAA2, PTBP3, PXDN, PYURF,
RABGAP1L, RALGAPA1, RBM33, RIC3, RNF152, RP11-111M22.2, RP11-235E17.2, RP11-384K6.6, RP11-98J23.1, RTEL1-TNFRSF6B, SCNN1D, SENP3-EIF4A1, SENP7, SEPTIN14, SESN3, SHTN1, SLC12A6, SLC23A2, SLC26A10P, SLC26A7, SLC44A5, SLC9A3, SLCO1A2, SLITRK5, SOS1,
SOX6, SP4, SPATA13, SPHKAP, SRRM4, SSPOP, STAG3, STAG3L1, STAG3L5P, STARD9, STOX2, STX16-NPEPL1, TANC2, TAOK1, TAS2R4, TAS2R64P, TBC1D27P, TCF4, TET3, TEX14BP, THSD7A, TIA1, TMEM132B, TMEM178B, TNFRSF25,
TRIM66, TRMT9B, TRPC1, TTBK2, TTC3P1, TTLL7, TTN, UBE2F-SCLY, USP32P1, USP9Y, WASH5P, ZBED6, ZBTB20, ZFHX4, ZFY, ZMAT1, ZNF292, ZNF337, ZNF587, ZNF608, ZNF674, ZNF704, ZNF714, ZSCAN23, ZYG11B

Down-regulated or lower (250):
AC007325.2, AC012314.1, AC012314.2, AC012314.3, AC012314.4, AC012314.5, AC012314.6, ACAT2, ADM, AGTRAP, AL513122.2, ANAPC13, ANP32B, APEX1, ARMCX6, ATOH8, ATP5IF1, ATP5MC3, ATP5ME, ATP5MF, BST2, BTF3, C11orf98, C19orf53, CALR,
CCDC124, CCDC137, CCDC86, CCL2, CCN1, CD63, CDK4, CDKN1A, CDKN2C, CETN2, CH17-5A7.1, CHMP4B, CHST7, CKS1B, CLIC1, COX5A, COX6B1, COX7B, CPNE2, CST3, CXCL10, DCAF8L2, DDIT4, DHCR24, DHCR7,
DHRS13, DNMT3L, DRAP1, DTYMK, DUSP6, DYNLL1, EDF1, EEF1A1P5, EIF3I, ELOB, ELOF1, EMC7, EMP3, ENO1P4, EPHA2, EPHX1, EXOSC1, EXOSC4, FABP7, FBL, FDFT1, FDPS, FEN1, FGFBP3, FMC1-LUC7L2,
FRG1, FTH1, FTL, G6PC3, GADD45A, GCAT, GCSH, GDF1, GET3, GPX1, GSX1, GYG1, HEPN1, HERC3, HERC5, HERC6, HLA-A, HLA-B, HLA-C, HSD17B10, HSPB1, HSPE1, ID1, IER5, IFI35,
IFI6, IFIT1, IFIT2, IFIT3, IFITM3, IGFBP2, IL17D, INSIG1, IRF7, IRF9, ISG15, ITGB5, KPNA2, LAP3, LGALS1, LGALS3BP, LSM10, LSM3, LSM4, LY6E, LYPD1, MANF, MAP1LC3A, MBLAC1, MICOS10-NBL1,
MMP2, MRPL12, MRPL16, MRPL4, MRPL54, MRPS15, MRPS18A, MRPS7, MT-ND2, MT-ND6, MTATP6P1, MTCH2, MVD, MVK, MX1, NDP, NDUFA2, NDUFB10, NDUFS3, NEDD8, NELFE, NME1, NME2, NQO1, NRGN,
NSDHL, NTAQ1, NUDC, OAS1, OAS3, PARP12, PBDC1, PDLIM1, PDRG1, PFDN6, PGD, PIH1D1, PIMREG, PIPOX, PLAAT4, PLEKHA4, PLEKHB1, PLSCR1, PMP22, POC1A, POLD2, POLE3, POLE4, PPIF, PRADC1,
PRAG1, PSMB6, PSMB8, PSMB9, PSME2, PTMS, RANBP1, REC8, RNASEH2A, RP11-343C2.11, RP11-574F21.3, RP11-613M10.8, RP11-73M18.2, RPL17, RPL17-C18orf32, RPL21, RPL24, RPL27, RPL32P29, RPL35, RPL35A, RPL36AL, RPL41, RPL9, RPS12,
RPS15A, RPS23, RPS25, RPS26, RPS27, RPS28P7, RPS9, SELENOS, SERPINH1, SHISA5, SLC15A3, SLC2A1, SNRNP25, SNRPD2, SRI, SRM, SRXN1, STAT1, TAP1, TAPBP, TBCA, TBX2, TCEAL4, TKT, TLCD1,
TM7SF2, TMA7, TMEM258, TMSB4X, TOMM7, TRAF4, TRAPPC1, TREX1, TRIAP1, TRIM21, TRIR, TYMS, TZMP1, UBE2L6, UBE2S, UBL5, UCP2, UNC93B1, UPP1, UQCRFS1, USP18, VEGFB, VMA12, XBP1, YARS1
